Gene list: BRD-K87807408
Species: Homo sapiens
Database: Harmonizome dataset LINCS L1000 CMAP Chemical Perturbation Consensus Signatures
Set type: small molecule perturbation
Association: gene-small molecule associations by differential expression of gene following small molecule perturbation
Measurement: gene expression by L1000 assay

Increased expression (11):
- CSHL1 (chorionic somatomammotropin hormone like 1)
- CCDC181 (coiled-coil domain containing 181)
- CSH1 (chorionic somatomammotropin hormone 1)
- RPS5 (ribosomal protein S5)
- DAXX (death domain associated protein)
- NLRP1 (NLR family pyrin domain containing 1)
- HARS1 (histidyl-tRNA synthetase 1)
- STARD5 (StAR related lipid transfer domain containing 5)
- IFT46 (intraflagellar transport 46)
- PNKP (polynucleotide kinase 3'-phosphatase)
- TSHB (thyroid stimulating hormone subunit beta)

Decreased expression (22):
TOPBP1, METRN, DCAF4, CEP63, ATR, PLCB3, SAC3D1, HPRT1, ATF5, CAMSAP2, FAAP24, ONECUT1, SPR, SEMA6B, TJP3, KCNH4, CLPX, DES, GMPS, ANTKMT, BCL2L10, NR1I2
